Gene set: CPC015 A549 24H-tamoxifen citrate-10.0
Species: Homo sapiens
Database: Enrichr library LINCS L1000 Chem Pert
Set type: genes differentially expressed after treatment with a drug or compound
Resource: https://clue.io/

Up-regulated or higher (56):
BAHD1, SQOR, ARID4A, PCNX4, ATP5PF, DLGAP4, GHR, AKR1C1, DSG2, DMTN, BMP3, RFC5, ARID1A, CDK4, DHRS12, GUCY1B1, AK2, DNAJC9, BTC, EPB41L1, FGA, ADGRB1, GNAI3, GABRP, CIZ1,
CLTA, NRF1, NAXD, ARHGAP28, OTOF, DKC1, DDX52, KIAA0753, S100A13, CASP10, AMZ2, CLN5, ABL1, STK10, CLPP, ATXN2L, CA12, PMAIP1, GNB5, CAMSAP1, BATF, ATXN7L1, CDK2, STAMBP, NPBWR2,
GUCY1B2, CBFA2T2, CHRDL1, AMOT, HCG4B, EPHB2

Down-regulated or lower (52):
- ABCG1 (ATP binding cassette subfamily G member 1)
- ADM (adrenomedullin)
- AKAP13 (A-kinase anchoring protein 13)
- ALG12 (ALG12 alpha-1,6-mannosyltransferase)
- ARHGAP33 (Rho GTPase activating protein 33)
- ARHGAP35 (Rho GTPase activating protein 35)
- ATG9A (autophagy related 9A)
- ATP1B1 (ATPase Na+/K+ transporting subunit beta 1)
- ATP5MJ (ATP synthase membrane subunit j)
- BICD2 (BICD cargo adaptor 2)
- BMAL1 (basic helix-loop-helix ARNT like 1)
- BNIP3 (BCL2 interacting protein 3)
- CAD (carbamoyl-phosphate synthetase 2, aspartate transcarbamylase, and dihydroorotase)
- CALM1 (calmodulin 1)
- CAPN10 (calpain 10)
- CCDC106 (coiled-coil domain containing 106)
- CCHCR1 (coiled-coil alpha-helical rod protein 1)
- CDK19 (cyclin dependent kinase 19)
- CHD8 (chromodomain helicase DNA binding protein 8)
- CHP2 (calcineurin like EF-hand protein 2)
- COMMD8 (COMM domain containing 8)
- CREB3L1 (cAMP responsive element binding protein 3 like 1)
- DCP1A (decapping mRNA 1A)
- DDX27 (DEAD-box helicase 27)
- EDA2R (ectodysplasin A2 receptor)
- EN1 (engrailed homeobox 1)
- ETF1 (eukaryotic translation termination factor 1)
- H2BC8 (H2B clustered histone 8)
- ITCH (itchy E3 ubiquitin protein ligase)
- JPT2 (Jupiter microtubule associated homolog 2)
- KBTBD2 (kelch repeat and BTB domain containing 2)
- LAMB4 (laminin subunit beta 4)
- LHCGR (luteinizing hormone/choriogonadotropin receptor)
- LRRC14 (leucine rich repeat containing 14)
- NALF2 (NALCN channel auxiliary factor 2)
- NR4A3 (nuclear receptor subfamily 4 group A member 3)
- OGT (O-linked N-acetylglucosamine (GlcNAc) transferase)
- OPLAH (5-oxoprolinase, ATP-hydrolysing)
- PIGH (phosphatidylinositol glycan anchor biosynthesis class H)
- PLXNA1 (plexin A1)
- PLXNB2 (plexin B2)
- PNMA2 (PNMA family member 2)
- PRDM4 (PR/SET domain 4)
- PTMA (prothymosin alpha)
- RFPL2 (ret finger protein like 2)
- RPL18 (ribosomal protein L18)
- SLC3A2 (solute carrier family 3 member 2)
- STK38 (serine/threonine kinase 38)
- TAOK2 (TAO kinase 2)
- TCEAL4 (transcription elongation factor A like 4)
- TICAM1 (TIR domain containing adaptor molecule 1)
- TMEM109 (transmembrane protein 109)
